Gene list: Imprinted Genes Expressed In Rostral And Caudal Serotonergic Neurons PMID20071532
Species: Homo sapiens
Database: Enrichr library HDSigDB Human 2021
Study: PMID:20071532
Set type: gene signatures collected for Huntington's disease research
Resource: https://www.hdinhd.org/

Genes (37):
ASB4, CALCR, CD81, CDKN1C, COMMD1, COPG2, DDC, DHCR7, DLK1, GABRB3, GNAS, GRB10, IGF2R, IMPACT, KCNQ1OT1, LRRTM1, MAGEL2, MEG3, MEST, MIR675, MKRN3, NAP1L4, NAP1L5, NDN, NNAT,
PEG3, PLAGL1, PRIM2, SDHD, SGCE, SLC22A3, SNRPN, SNURF, TSSC4, UBE3A, USP29, XIST
